Organism: Homo sapiens
Source: Enrichr library LINCS L1000 Chem Pert Consensus Sigs
Set type: genes differentially expressed after treatment with a drug or compound
Resource: https://maayanlab.cloud/sigcom-lincs/#/Download

Up-regulated or higher (247):
ACSF2 ACSL5 ADNP AKT3 ALB ALDOB AMIGO2 ANO1 APOD AREG ARG1 ARHGDIB ARHGEF40 ASPM ASPN ATAD2 ATP10D ATP11B ATP6V1D AUTS2 BARD1 BTG1 BUB1 CCNA2 CCR2
CD200 CD55 CD59 CD74 CDH1 CDK14 CEACAM1 CENPE CENPF CHN1 CIAO3 CITED2 CLIC3 CLNS1A CLTB CNN3 COBL COL4A2 CPM CRISP3 CRKL CRYBG1 CSGALNACT1 CST1 CST4
CTSV CYC1 CYP4B1 DAAM1 DDX10 DDX3X DERA DGAT1 DHCR7 DHRS11 DLGAP5 DLST DMD DPYD DSG1 DSG3 E2F8 ECI2 EIF3M ESR1 FABP1 FAM111A FASTKD5 FBP1 FDX1
FGF9 FHOD3 FLRT3 FOLR1 FOXO1 GAS1 GBP2 GDE1 GJA1 GLI3 GLIPR1 GNS GPC3 GSTA1 GYPC HEPH HEY2 HLA-DRB1 HMG20B HNRNPA0 HOPX HOXC6 HPGD HSPA8 HTATIP2
IARS2 IFI16 IFI27 IFI44L IFIT1 IGFBP5 IL20RA IL27RA IRF2 ISG15 ITGA6 IVL KANK1 KAT6A KDM6A KIF14 KIF20A KMO KRT1 LAMP5 LBH LCP1 LDHB LRIG1 LRRFIP1
LSP1 LY6E LY75 MALL MAP3K5 MAP7 MDFIC ME2 MED6 MELK MFGE8 MICU2 MKNK2 MMP10 MMP12 MREG MX1 MYB MYCBP NARS2 NAV2 NCALD NDNF NEDD9 NEK7
NMI NOTCH2 NR2F2 NTS OAS1 OAS2 OAS3 OPN3 PAK1 PALLD PAPSS2 PCK1 PDCD4 PELI1 PHIP PHKB PID1 PIP5K1B PLD1 PLS3 PMEL PMEPA1 POLR1D POSTN PPFIBP2
PRPF4 PTCH1 PUF60 PUM2 RAC2 RAPGEF2 RBMS1 RERE RHCG RPS6KA1 RRS1 SCGB1D2 SCGB2A1 SEC14L1 SEC62 SERPINA5 SET SF3A1 SFRP1 SIGLEC15 SLC25A5 SLC26A2 SLC26A3 SLC39A6 SLC46A3
SLC5A6 SMAD1 SMC1A SMC2 SOSTDC1 SPINK1 SPINK5 SPRR1B SPRR3 ST3GAL6 STAR STIMATE STX7 SWAP70 TACSTD2 TBC1D4 TBL1XR1 TFAP2C TLE4 TM7SF2 TMEM109 TMEM164 TMPO TMPRSS11E TMPRSS3
TNC TNFRSF17 TNFSF10 TOR1B TPD52L1 TRIM14 TRPS1 TSPAN8 TSPYL1 TUBB2A UBXN7 UGP2 UQCRC2 USP18 USP6NL VDR VPS28 VTCN1 WNK1 YIPF5 YPEL5 ZBED5

Down-regulated or lower (247):
ACKR3 ADIRF ADO AGT AGTR1 AHCY AHR AKAP12 AKR1C1 AKR1C2 AKR7A2 AKR7A3 ALDH1A3 ALOX5 ANXA10 ANXA4 AP2A2 AP3S1 APOC2 AQP1 ARMCX1 ATP1A2 AVL9 AZU1 BEX1
BIK BPIFA1 C1QB C3 C3AR1 CBS CCDC86 CCDC92 CCL19 CCL20 CD14 CD93 CDC20 CDH6 CDK6 CDKN1A CDR2L CEMIP CFB CFD CHMP4A CHN2 CKB CLEC3B CLGN
CLU COL6A2 COX17 COXFA4L2 CPB1 CPE CSRNP2 CST3 CSTA CTSG CTSK CX3CR1 CXCL13 CXCL2 CXCL8 CYBA DAAM2 DCLK1 DDIT3 DDX3Y DNAJA3 DNAJB14 DNAJB4 DNAJC12 DSP
EEF1E1 EIF1AY EIF4EBP1 EIF5A EIF6 ELMO3 EMP3 ENO2 ENOPH1 EPCAM EPHX1 ETFB FABP5 FAM107A FBLN2 FCER1G FCGBP FCGRT FEZ1 FGFR3 FHL1 FKBP1B FPR1 FTH1 FXYD6
GALNT14 GDF15 GFAP GFPT2 GNG11 GOLGA8H GPX1 GPX2 HAMP HDAC9 HERPUD1 HMGA1 HMOX1 HSPA1A HSPA6 IFI30 IFNGR2 IGFBP6 IL17RB IL6 IMPACT INTS6 IRAK3 IRS2 KBTBD11
KCNE4 KCNJ2 KDM5D KIAA0753 KIF1A KLF9 KLHL23 KRR1 KRT18 KRT19 LCN2 LGALS1 LGALS3BP LIF LPCAT1 LSM5 LYZ MAP1B MB MINK1 MLF1 MOCS2 MS4A6A MSMB MT1E
MT1F MT1G MT1H MT1HL1 MT1M MTRR MUC4 MXRA7 MYRF NBEA NBL1 NFKBIB NKX2-2 NOSIP NQO1 OLFM4 PADI2 PAK1IP1 PCNA PCSK1 PDGFD PGAM1 PIH1D1 PLBD1 PLD3
PLOD2 PLTP PLVAP PNMA2 PRDX4 PRKACB PTGIS RAB13 RABGAP1L RASGRP1 RCAN2 RGS16 RPS27L RPS4Y1 S100A8 S100A9 S100P SAT1 SCG2 SCG5 SDC4 SEC61G SEL1L3 SELE SERPINA1
SERPINF1 SHB SLC16A1 SLC7A11 SLC7A5 SLCO1B3 SOCS6 SOD2 SSR4 ST18 STAB1 STC2 STK39 STXBP3 SYNDIG1 SYNM TCTA TF TFPI2 TGFA TMEM267 TNFAIP6 TNFRSF10B TNFRSF21 TP53
TPD52L2 TRPC1 TSPAN1 TSPAN15 TSPAN7 TXNDC9 TYMS TYROBP UCHL1 USP9Y VAT1 VCAM1 VEGFA WDFY3 WSB1 XCL1 ZBTB10 ZFPM2 ZIC1 ZNF423 ZNF532 ZWINT

Gene list: Proadifen
